BRD-A58767537_afatinib_HME1_24_h_1.11_um
Homo sapiens, Harmonizome dataset LINCS L1000 CMAP Signatures of Differentially Expressed Genes for Small Molecules

Set type: small molecule perturbation
Association: gene-small molecule associations by differential expression of gene following small molecule perturbation
Measurement: gene expression by L1000 assay

Increased expression (99):
- PDGFD (platelet derived growth factor D)
- HMOX1 (heme oxygenase 1)
- PYCARD (PYD and CARD domain containing)
- HSPB8 (heat shock protein family B (small) member 8)
- PDCD4 (programmed cell death 4)
- PLEKHA5 (pleckstrin homology domain containing A5)
- OAS1 (2'-5'-oligoadenylate synthetase 1)
- SQSTM1 (sequestosome 1)
- 1060P11.3
- IFI6 (interferon alpha inducible protein 6)
- CFD (complement factor D)
- AVPI1 (arginine vasopressin induced 1)
- DAPK1 (death associated protein kinase 1)
- BLVRB (biliverdin reductase B)
- TRAPPC6A (trafficking protein particle complex subunit 6A)
- ST6GALNAC2 (ST6 N-acetylgalactosaminide alpha-2,6-sialyltransferase 2)
- CREG1 (cellular repressor of E1A stimulated genes 1)
- GJA1 (gap junction protein alpha 1)
- LMOD1 (leiomodin 1)
- DGLUCY (D-glutamate cyclase)
- TP63 (tumor protein p63)
- CD58 (CD58 molecule)
- PTEN (phosphatase and tensin homolog)
- GAA (alpha glucosidase)
- TMEM45A (transmembrane protein 45A)
- TNFSF10 (TNF superfamily member 10)
- ERBB2 (erb-b2 receptor tyrosine kinase 2)
- ECHDC2 (enoyl-CoA hydratase domain containing 2)
- GM2A (ganglioside GM2 activator)
- SH3BGRL (SH3 domain binding glutamate rich protein like)
- MATN2 (matrilin 2)
- NUPR1 (nuclear protein 1, transcriptional regulator)
- IFIT1 (interferon induced protein with tetratricopeptide repeats 1)
- CXCL10 (C-X-C motif chemokine ligand 10)
- NPR3 (natriuretic peptide receptor 3)
- TMT1A (thiol methyltransferase 1A)
- VCAM1 (vascular cell adhesion molecule 1)
- CLU (clusterin)
- SULT1A1 (sulfotransferase family 1A member 1)
- SCGB2A2 (secretoglobin family 2A member 2)
- LY6E (lymphocyte antigen 6 family member E)
- PTGIS (prostaglandin I2 synthase)
- IDH1 (isocitrate dehydrogenase (NADP(+)) 1)
- FZD2 (frizzled class receptor 2)
- IFI44L (interferon induced protein 44 like)
- E2F2 (E2F transcription factor 2)
- MEIS1 (Meis homeobox 1)
- PHGDH (phosphoglycerate dehydrogenase)
- SCGB2A1 (secretoglobin family 2A member 1)
- SPINK2 (serine peptidase inhibitor Kazal type 2)
- FGFR2 (fibroblast growth factor receptor 2)
- ID3 (inhibitor of DNA binding 3)
- PRAME (PRAME nuclear receptor transcriptional regulator)
- CD24 (CD24 molecule)
- COL3A1 (collagen type III alpha 1 chain)
- TRIM22 (tripartite motif containing 22)
- PLAGL1 (PLAG1 like zinc finger 1)
- EPHX1 (epoxide hydrolase 1)
- LOC100505650
- RCN1 (reticulocalbin 1)
- IFIH1 (interferon induced with helicase C domain 1)
- EFEMP1 (EGF-like fibulin extracellular matrix protein 1)
- TSC22D3 (TSC22 domain family member 3)
- PAPSS2 (3'-phosphoadenosine 5'-phosphosulfate synthase 2)
- NOP53 (NOP53 ribosome biogenesis factor)
- ALDH2 (aldehyde dehydrogenase 2 family member)
- GRN (granulin precursor)
- CSTA (cystatin A)
- PAWR (pro-apoptotic WT1 regulator)
- CTBP2 (C-terminal binding protein 2)
- DCN (decorin)
- ALDH3A2 (aldehyde dehydrogenase 3 family member A2)
- SULT1A2 (sulfotransferase family 1A member 2)
- OPN3 (opsin 3)
- ORAI3 (ORAI calcium release-activated calcium modulator 3)
- N4BP2L1 (NEDD4 binding protein 2 like 1)
- IFI27 (interferon alpha inducible protein 27)
- TRIM16 (tripartite motif containing 16)
- RSAD2 (radical S-adenosyl methionine domain containing 2)
- ACKR3 (atypical chemokine receptor 3)
- GADD45B (growth arrest and DNA damage inducible beta)
- ISG15 (ISG15 ubiquitin like modifier)
- ABHD4 (abhydrolase domain containing 4, N-acyl phospholipase B)
- SCGB1D2 (secretoglobin family 1D member 2)
- OLFML1 (olfactomedin like 1)
- BSG (basigin (Ok blood group))
- CAT (catalase)
- TFEC (transcription factor EC)
- ANXA4 (annexin A4)
- HMGN3 (high mobility group nucleosomal binding domain 3)
- CREBL2 (cAMP responsive element binding protein like 2)
- LAMP2 (lysosome associated membrane protein 2)
- VPS13C (vacuolar protein sorting 13 homolog C)
- COL1A1 (collagen type I alpha 1 chain)
- DEPP1 (DEPP autophagy regulator 1)
- FBLN1 (fibulin 1)
- VAV3 (vav guanine nucleotide exchange factor 3)
- BST2 (bone marrow stromal cell antigen 2)
- SLC15A2 (solute carrier family 15 member 2)

Decreased expression (66):
ALB, ANXA3, ATG3, BCL2A1, CCL20, CCND1, CD44, CDC42, CHST2, CSGALNACT1, CXCL1, CXCL5, CXCL8, DCBLD2, DKK1, DUSP4, DUSP6, EFNB2, EGR1, ELK3, EREG, ETV1, G0S2, HMGA2, HP,
IDI1, IER3, IFRD2, IL13RA2, IL1B, IMP4, INHBA, INSIG1, IRAK1, LIPG, LYZ, MAP4K4, MMP1, MMP10, MMP3, MMP9, ORM1, PHLDA1, PHLDA2, PI3, PKIA, PLAU, PNP, PTGS2, SOX9,
SPP1, SPRY2, SPRY4, SRM, STC1, STEAP1, STX1A, TF, TGFA, TGFBR2, THBS4, TM4SF1, TNC, TRIB2, TSPAN8, UAP1
